Organism: Homo sapiens
Source: Harmonizome dataset Tahoe Therapeutics Tahoe 100M Perturbation Atlas
Set type: drug perturbation
Association: gene-drug perturbation associations by differential expression of gene following drug perturbation
Measurement: gene expression by RNA-seq

Increased expression (100):
- MYOF (myoferlin)
- TRIO (trio Rho guanine nucleotide exchange factor)
- NKD1 (NKD inhibitor of Wnt signaling pathway 1)
- VIM (vimentin)
- FAM13A (family with sequence similarity 13 member A)
- DSCAM (DS cell adhesion molecule)
- P4HA1 (prolyl 4-hydroxylase subunit alpha 1)
- PDE10A (phosphodiesterase 10A)
- NALF1 (NALCN channel auxiliary factor 1)
- RERE (arginine-glutamic acid dipeptide repeats)
- TENT5A (terminal nucleotidyltransferase 5A)
- GPC6 (glypican 6)
- B2M (beta-2-microglobulin)
- RLF (RLF zinc finger)
- KMT2C (lysine methyltransferase 2C)
- ZNF292 (zinc finger protein 292)
- SPOCK1 (SPARC (osteonectin), cwcv and kazal like domains proteoglycan 1)
- PRPF40A (pre-mRNA processing factor 40A)
- HIF1A (hypoxia inducible factor 1 subunit alpha)
- PDPK1 (3-phosphoinositide dependent protein kinase 1)
- MEF2A (myocyte enhancer factor 2A)
- DST (dystonin)
- HELZ (helicase with zinc finger)
- GRIK5 (glutamate ionotropic receptor kainate type subunit 5)
- SERPINE1 (serpin family E member 1)
- CCNL1 (cyclin L1)
- PGK1 (phosphoglycerate kinase 1)
- ELL2 (elongation factor for RNA polymerase II 2)
- MORF4L2 (mortality factor 4 like 2)
- HNRNPA2B1 (heterogeneous nuclear ribonucleoprotein A2/B1)
- NPM1 (nucleophosmin 1)
- HSP90AB1 (heat shock protein 90 alpha family class B member 1)
- PTBP2 (polypyrimidine tract binding protein 2)
- ASXL1 (ASXL transcriptional regulator 1)
- EIF4A2 (eukaryotic translation initiation factor 4A2)
- CD44 (CD44 molecule (IN blood group))
- SYNCRIP (synaptotagmin binding cytoplasmic RNA interacting protein)
- RPL35A (ribosomal protein L35a)
- HSP90AA1 (heat shock protein 90 alpha family class A member 1)
- ADAM9 (ADAM metallopeptidase domain 9)
- PLOD2 (procollagen-lysine,2-oxoglutarate 5-dioxygenase 2)
- MAP4K5 (mitogen-activated protein kinase kinase kinase kinase 5)
- ANKRD10 (ankyrin repeat domain 10)
- IGF2BP2 (insulin like growth factor 2 mRNA binding protein 2)
- ZEB1 (zinc finger E-box binding homeobox 1)
- ENO1 (enolase 1)
- AKAP9 (A-kinase anchoring protein 9)
- SEPTIN9 (septin 9)
- RBM26 (RNA binding motif protein 26)
- PPP3R1 (protein phosphatase 3 regulatory subunit B, alpha)
- PTPN14 (protein tyrosine phosphatase non-receptor type 14)
- VEGFA (vascular endothelial growth factor A)
- ARHGEF12 (Rho guanine nucleotide exchange factor 12)
- JMJD1C (jumonji domain containing 1C)
- SEPTIN7 (septin 7)
- NAV1 (neuron navigator 1)
- GCNT2 (glucosaminyl (N-acetyl) transferase 2 (I blood group))
- TNKS (tankyrase)
- PCBP3 (poly(rC) binding protein 3)
- KMT2E (lysine methyltransferase 2E (inactive))
- YWHAE (tyrosine 3-monooxygenase/tryptophan 5-monooxygenase activation protein epsilon)
- CD109 (CD109 molecule)
- RBM8A (RNA binding motif protein 8A)
- ITGB1 (integrin subunit beta 1)
- GBE1 (1,4-alpha-glucan branching enzyme 1)
- NAMPT (nicotinamide phosphoribosyltransferase)
- FMNL2 (formin like 2)
- HNRNPU (heterogeneous nuclear ribonucleoprotein U)
- USP3 (ubiquitin specific peptidase 3)
- COL5A2 (collagen type V alpha 2 chain)
- CTNNB1 (catenin beta 1)
- SNX1 (sorting nexin 1)
- RIOK3 (RIO kinase 3)
- SLC38A2 (solute carrier family 38 member 2)
- CCNY (cyclin Y)
- BICRAL (BICRA like chromatin remodeling complex associated protein)
- ATRX (ATRX chromatin remodeler)
- PPP2R5E (protein phosphatase 2 regulatory subunit B'epsilon)
- CDKAL1 (CDKAL1 threonylcarbamoyladenosine tRNA methylthiotransferase)
- RASSF8 (Ras association domain family member 8)
- CDK19 (cyclin dependent kinase 19)
- RBM39 (RNA binding motif protein 39)
- TIAL1 (TIA1 cytotoxic granule associated RNA binding protein like 1)
- SETD5 (SET domain containing 5)
- COL8A1 (collagen type VIII alpha 1 chain)
- PTMA (prothymosin alpha)
- ROBO2 (roundabout guidance receptor 2)
- UGCG (UDP-glucose ceramide glucosyltransferase)
- APP (amyloid beta precursor protein)
- GOLGA4 (golgin A4)
- HNRNPA1 (heterogeneous nuclear ribonucleoprotein A1)
- TXNRD1 (thioredoxin reductase 1)
- RBM25 (RNA binding motif protein 25)
- UACA (uveal autoantigen with coiled-coil domains and ankyrin repeats)
- CENPF (centromere protein F)
- RPL37A (ribosomal protein L37a)
- OGA (O-GlcNAcase)
- RPL8 (ribosomal protein L8)
- ARHGAP32 (Rho GTPase activating protein 32)
- RAD23B (RAD23 nucleotide excision repair protein B)

Decreased expression (100):
SEMA3C, LMO7, KRT17, GAPDH, ATP2C2, ERO1A, PITPNC1, BACE2, MUC16, IGF2, ATOSA, MYO1E, IGFBP3, CEMIP, PABPC1, PPP3CA, ITGA2, TJP1, TM4SF1, CD55, SLMAP, TMEM165, SPAG9, RAB11FIP1, GPRC5A,
SAMD4A, IFIH1, HSP90B1, ASH1L, LRRFIP1, S100A9, PHLDB2, HERC4, ARHGEF4, PHLDA1, KLF5, LPP, ACTG1, TAX1BP1, MORC3, CMIP, RSAD2, SLC7A2, EGFR, BZW1, MGAT5, BMAL2, MRPS6, PATJ, FTH1,
BTG1, CA12, CEACAM6, DENND2C, FZR1, CEACAM5, ANXA2, KYNU, LAMC2, NR3C1, ANXA3, JUP, STC1, FLNB, MYO9A, INPP4B, CDK13, S100A11, LGALS3, ANKHD1, SHANK2, MACC1, CPEB4, USP53, ST3GAL1,
CDYL, HECTD4, PPFIBP1, ROCK2, KANSL1, FBXL17, PRDM1, MYO6, ERRFI1, PARD6B, KRT19, MARCHF3, NDRG1, APBB2, SMURF1, ZSWIM6, PDLIM5, CNKSR3, RND3, SMCHD1, DENND4A, DSG2, GRB10, STK17A, ADAMTS6

Set: Vitamin K4_NCI-H2122
Vitamin K4 perturbation in NCI-H2122 cell line (Tahoe Therapeutics)
